Organism: Homo sapiens
Source: Harmonizome dataset LINCS L1000 CMAP CRISPR Knockout Consensus Signatures
Set type: gene perturbation
Association: gene-gene associations by differential expression of gene A following perturbation of gene B
Measurement: gene expression by L1000 assay

Increased expression (250):
PLK1, EPCAM, RARRES1, KCNJ16, PROM1, KRT7, LRP4, TFPI2, CXADR, VAMP8, SNAP25, SCNN1A, SERPINA3, GNPTAB, KRT18, SCGB1A1, AKR1C2, PCNA, PDE4B, MAOA, KRT19, WFDC1, PLAAT4, GPRC5A, F3,
CDC42, TGM2, CREB3L2, PDE8B, MMP7, FERMT1, LIMCH1, TMEM243, PABPC3, TSPAN1, PEBP1, NEBL, ID3, INAVA, RAB4A, IDH2, COPS7A, CAMK2N1, MBOAT7, ATP5MC2, SIRT3, EEF1D, CRYBG1, SPOCK2, ASRGL1,
GNAS, SEPTIN9, SFTPD, GPX3, PLS1, TXNDC9, ACTG2, CD44, LRRN3, DMBT1, ADD3, SMAD3, EFNA1, GAPDH, CD9, PDE4D, NFIB, MYH11, POU2AF1, DES, THYN1, AKR1C1, A2M, COL4A3, LITAF,
NKX2-1, POLG2, DMTF1, COL9A3, ATP10B, IKBKE, GNG4, NOP53, AP1S1, JPT1, NOX1, PRSS21, EIF5B, ID1, RGS10, RAB20, SFTPC, RBBP4, DHRS3, IGSF1, CHGB, SSR4, PBX3, FOXF1, NVL,
PLIN3, DDIT3, NR2F2, LEFTY1, NCAN, RPS6KA1, IFITM1, CLCA1, TNFAIP3, BPIFA1, DIPK1A, COL4A6, IFI6, SGCG, AKR7A2, TESC, IMPDH2, EIF3F, YBX1, TCIM, SPINT2, AGR2, PDCD4, ST6GAL1, OXA1L,
NLRP2, EIF3H, TG, FHL1, CYBA, MXRA7, ODC1, ERP29, SLC2A3, KRT20, TNC, IGFBP6, UXS1, GDI2, NPY, SLC16A4, HACD3, TRPA1, WWC1, FLRT3, DUOX2, ESD, PTPRN2, CLDN8, NBL1,
ACOX2, CDH1, L1CAM, NSDHL, CYP24A1, S100A10, ACTA2, YLPM1, ARL3, GSTZ1, LTA4H, FABP1, RRBP1, SORBS2, CTSC, IFT57, PITPNC1, SV2A, GRIA1, KRT8, ELF3, NT5E, ADK, SPRED2, MAP2K6,
EPRS1, MT1E, SELENOW, RPS9, NQO1, LINC00623, MZT2A, RPL13, DDHD2, TOX3, CDC123, TGFA, ZFP36L2, GSE1, RPS4Y1, DHRS9, GGT1, GTPBP8, RSRP1, ALDH3B1, APOC2, PAMR1, PRMT1, GMDS, CRYM,
CD27, LBH, CCND2, AGBL5, COG7, MT1H, NRGN, TM4SF1, BAX, PDIA6, TGFBR3, TGFBR2, BMP6, LGALS1, PCSK1, TMEM35A, APOD, MZB1, KCNN4, SLC34A2, PLLP, MLLT3, KLRC3, MSMB, BTF3P11,
CCK, FCGBP, FCN3, SOSTDC1, ABCG2, PFKP, C4BPA, VPREB1, TNIK, MLXIP, CACNA1D, ASCC1, LAMB1, PHB2, MYO5C, XRCC5, CSGALNACT1, TUBA1A, DLST, ADCY1, SOBP, AQP4, IGF2BP3, FDX1, CXCL8

Decreased expression (249):
CD36, S100A9, S100A8, FABP4, CA2, CSTA, GATM, ITGAM, MNDA, MMP9, TWIST1, HMGCS1, DNAJA3, S100A12, NIBAN1, SNAI2, F13A1, VCAM1, FGL2, PLXNC1, TBC1D9, TMEM176B, RNASE1, PLBD1, ANK2,
TCN1, G0S2, CLEC7A, CST3, SELENOP, CSF2RB, LYZ, GCH1, MAFB, SLC16A1, GJA1, CLGN, LTF, QKI, C5AR1, COL5A2, ECM2, ARG1, CRISP3, PLXDC1, SPRR1B, COL3A1, MFAP5, BMP2K, ASPN,
HSPA2, RRAGD, PLEK, SPON2, CXCL12, GCA, HPGD, SERPINB5, IFI27, PPM1A, LYPD3, ENPEP, CHI3L1, MAGEA3, MS4A4A, SHOX2, CLEC4A, MARCKS, CNN3, FUT8, CLIC2, S100P, TMEM176A, CALML5, RRS1,
ALOX5, TPBG, C2CD5, FCER1A, MAF, PLS3, SLC7A7, ACADVL, DPYD, COXFA4L2, CPVL, SLC1A3, TUBB2A, CXCL10, DCN, SULT1C2, PTGER3, GUCY1A1, ELANE, KRT1, SPRR2B, CILP, MCOLN1, CYBB, DMXL2,
TRIB3, NPL, CTNND1, SPRR1A, FCGR3B, OLFML2B, RGL1, DSG3, PDGFD, AHNAK2, SLC31A2, GGH, FCN1, EPB41L3, SPRY2, SLC38A2, CEACAM8, PTGER4, TYMP, NOX4, LOXL1, KLK10, KLK8, SERPINB4, KRT14,
TSPYL5, GBP1, S100A2, LEF1, LYST, FRY, LRRC15, RAB32, CLTB, PLAGL1, NCF2, GBE1, APOBEC3A, SUPV3L1, TSC22D2, HSPB8, KRT16, PEA15, NRN1, SLC2A1, FCGR2A, COL11A1, CCNG2, GAS1, SEMA3C,
ANPEP, DUSP7, MFAP3L, CASP3, RHOB, LOX, FOLR2, P2RY13, DSG1, OMD, KLF11, MGAT2, HOMER3, REXO2, THY1, COL6A2, MBNL2, ADRA2A, MNAT1, FMO1, AIF1, SNX7, CHST2, TFR2, ADRB2,
SLC25A13, MAPK6, CDKN3, P2RY14, FGR, PXDC1, SLC30A1, TDO2, COMP, CX3CR1, KLK6, NCOA2, DCLK1, KRAS, ABHD3, CCN3, MEST, SDCBP, STK38L, DSE, ST3GAL6, FGFR2, MGAM, IL1RN, CYB5A,
CAPRIN2, CTSK, LPAR1, PRCC, ISCA1, ENPP2, PPIC, USP32P2, CD58, FCGRT, LY6D, FEZ2, H2AC6, SH3GLB2, KRT6A, AQP9, NIT1, RXRA, CD55, BCL2L1, ACSL1, GAS7, SLC38A6, ASNS, FBXL5,
SLC39A14, STC2, SYNE1, EMX2, CEL, MOSPD1, SLC25A46, GPR37, ZFAND5, ACKR3, SACM1L, TLR1, COPS5, FPR1, CCNB1, CD86, DPYSL2, KLHL9, GREM1, RAPSN, NEDD4, CSRP2, PPIF, REC8

Set: NPR1
natriuretic peptide receptor 1. Guanylyl cyclases, catalyzing the production of cGMP from GTP, are classified as soluble and membrane forms (Garbers and Lowe, 1994 [PubMed 7982997]). The membrane guanylyl cyclases, often termed guanylyl cyclases A through F, form a family of cell-surface receptors with a similar topographic structure: an extracellular ligand-binding domain, a single membrane-spanning domain, and an intracellular region that contains a protein kinase-like domain and a cyclase catalytic domain. GC-A and GC-B function as receptors for natriuretic peptides; they are also referred to as atrial natriuretic peptide receptor A (NPR1) and type B (NPR2; MIM 108961). Also see NPR3 (MIM 108962), which encodes a protein with only the ligand-binding transmembrane and 37-amino acid cytoplasmic domains. NPR1 is a membrane-bound guanylate cyclase that serves as the receptor for both atrial and brain natriuretic peptides (ANP (MIM 108780) and BNP (MIM 600295), respectively).[supplied by OMIM, May 2009] (NCBI Entrez Gene Database, 4881)
Link: https://ncbi.nlm.nih.gov/gene/4881
